Gene set: UBE2N
Organism: Homo sapiens
Source: Harmonizome dataset CM4AI KOLF21J CRISPRi Gene Perturbation Atlas
Set type: gene perturbation
Association: gene-gene perturbation associations by differential expression of gene A following perturbation of gene B
Measurement: gene expression by RNA-seq
ubiquitin-conjugating enzyme E2N. The modification of proteins with ubiquitin is an important cellular mechanism for targeting abnormal or short-lived proteins for degradation. Ubiquitination involves at least three classes of enzymes: ubiquitin-activating enzymes, or E1s, ubiquitin-conjugating enzymes, or E2s, and ubiquitin-protein ligases, or E3s. This gene encodes a member of the E2 ubiquitin-conjugating enzyme family. Studies in mouse suggest that this protein plays a role in DNA postreplication repair. [provided by RefSeq, Jul 2008] (NCBI Entrez Gene Database, 7334)

Increased expression (229):
DIRAS3, C6, SAMD11, SP5, FGFBP1, NMUR2, ABCA6, TDO2, GAD2, PRDM13, MPO, UTS2, GYPB, PIWIL3, BSX, LRRC10B, CDKN2A, CELA1, ATP2B3, TRPC5OS, KRTAP5-9, ASIC3, TMPRSS7, GPRC5A, TCN1,
SLC38A11, SPDYE2B, ADAM29, PF4V1, CYP3A43, GCSAM, LANCL3, ASCL5, CCDC87, ASZ1, PRSS22, AMIGO3, NFE2, CD33, ANKRD30A, CLEC6A, TEX35, NKX2-6, SOX1, LRRD1, POLA2, MS4A4E, SCG2, CTRL, EGFL6,
PLIN1, LAPTM5, CLEC3A, TEX101, PCDHA7, HDC, CD300LG, FAM153A, HBA2, SLC22A14, IRF5, CFHR3, SPINK4, FABP1, BMP8B, BMP8A, OVOL3, ASB12, SLAMF1, RSPO1, ARHGEF38, SSTR5, PAX3, CACNA1S, CD48,
TRIM17, ADIPOQ, SOX18, TCHH, ZSWIM2, OR10A2, SLC25A41, SH2D7, TNFSF18, RPS24, CHRNA6, CIMIP3, SPATA31H1, DLX3, IRF2-DT, DND1, CTRB1, FAM240A, FSHR, LOC124903372, FAM135B, PCDHGA4, CLEC18C, PPP1R2C, TERB2,
ANKS4B, MDFIC2, TTC16, FBXL22, CD28, RGS8, EOMES, TTC24, ZPBP, OR52N2, EIF4E1B, PHACTR3, CFP, CFH, CNGB1, CCDC70, FKBP1C, MOS, HMGB4, CAPSL, TYR, CITED1, KCNA5, TEX53, LMX1A,
ITGA8, LMNTD1, OTOS, SPATS1, GOLGA6L7, APOH, PCDHGB5, PCDHGB1, MAGEA2B, LRRC4C, TCF21, SPRR2F, PRR15L, OR6F1, LAMP3, CLCA1, SPRR2G, MT1M, POTEJ, AMER2, ACKR2, FNDC1, GNA14, RNASE11, BPIFB3,
TBC1D10C, DIPK1C, NPFFR1, SOFU1, TRIM55, RANBP3L, LORICRIN, DRD5, KCNK4, SQOR, NOG, H3-5, OPRK1, H1-3, CTAGE15, VNN1, ESYT1, ITGAL, TEN1, ATXN1, RPL6, TAMALIN, PPM1J, PTCHD4, PTN,
TSPAN5, SIMC1, TUBE1, GET1, KCNJ9, LSM5, C2orf42, OPRM1, TFEC, CPA2, ADAM12, EOLA1, WAS, DNAH8, TIGD6, ATP1A4, SHC4, MEOX2, OCM, FAM227B, ZMYND15, HLF, SMIM22, TEX19, RAB37,
LTA4H, LZTS2, TAPT1, NDUFA9, RPGRIP1, COX4I1, GPN3, GSS, POLD4, MRAP2, TTK, CTNNB1, PHYKPL, RFLNB, SPARC, ARFGEF1, MPI, LCORL, SFMBT1, RPS19BP1, B4GALT3, SLC25A14, DRAM2, FOXO6, ESRP1,
IL34, TSNAX, AVPI1, SHMT2

Decreased expression (109):
TMEM151A, GPAT2, TMEM213, GABRG1, MFAP4, OR2AT4, APOB, OR56A4, STARD6, PRDM7, ZFAND4, UPK3A, PNMA5, PROKR1, SLC15A5, PCDHB14, UBE2N, RPL3L, TDRD7, C1orf87, LCN10, KCNF1, BCO1, KLK14, DENND1C,
LGALS14, HLA-DPA1, GPRC6A, LYL1, ENTPD3, CRYBB3, ARHGAP40, ALDH3B1, FAM151A, CDH1, N4BP2L1, ZNF471, UBE2E2, BRD3, FAM169A, PELO, MTX3, TCAIM, TIGD1, TLN1, AGAP4, ZNF184, HEYL, SLC12A1, NRAS,
RAP1B, FES, ZNF619, TMUB2, RFC1, UQCC1, BRCA1, PASK, FIBP, GRM5, RAMACL, CDC42EP1, OTOA, FAM53A, C1orf159, SHROOM4, CFDP1, MSL2, SLMAP, KAT8, TBK1, ZNF391, ACACB, EID2, STAR,
ICOSLG, COMTD1, PDLIM1, NPC1, MYO7A, LHX6, PHYH, VEGFD, CISH, AP5B1, USP30, PRPF8, MESP2, SEMA5A, ZSCAN22, ATP2B1, TCTN3, FRMD1, CBARP, CUTC, ISCA2, TBC1D17, LOC107985101, JOSD2, COTL1,
AHDC1, NRBF2, LMTK2, RPS27L, H2BC12, KLHDC9, LYSET, TNIP2, MISFA
